CRCGN013_HEPG2_24H:I05
Homo sapiens, Harmonizome dataset Carcinogenome Chemical Perturbation Carcinogenicity Signatures

aroclor 1260 2.4 um perturbation at 24 h in HEPG2 (Carcinogenome)

Set type: small molecule perturbation
Association: gene-small molecule perturbation associations by differential expression of gene following small molecule perturbation
Measurement: gene expression by L1000 assay

Increased expression (20):
MLLT11, CIAO3, ABCC5, NUDT9, LYN, UBQLN2, CARMIL1, HLA-DRA, NOL3, ADGRE5, MINDY1, RRS1, LOC122526780, PPP1R13B, TBP, PLSCR3, PRR15L, CD40, HCK, SRC

Decreased expression (24):
CD320 VAT1 GOLT1B IARS2 CDC20 DSG2 MRPS2 SCAND1 EGF GDF15 PEG10 CCNB1 ABCF1 FIS1 NRIP1 BLCAP CASP3 SQSTM1 SLC35F2 RNF167 HLA-DMA NOC2L R3HCC1 BAG6
